# CCL24

Organism: Homo sapiens
Source: Harmonizome dataset LINCS L1000 CMAP CRISPR Knockout Consensus Signatures
Set type: gene perturbation
Association: gene-gene associations by differential expression of gene A following perturbation of gene B
Measurement: gene expression by L1000 assay

chemokine (C-C motif) ligand 24. This gene belongs to the subfamily of small cytokine CC genes. Cytokines are a family of secreted proteins involved in immunoregulatory and inflammatory processes. The CC cytokines are proteins characterized by two adjacent cysteines. The cytokine encoded by this gene displays chemotactic activity on resting T lymphocytes, a minimal activity on neutrophils, and is negative on monocytes and activated T lymphocytes. The protein is also a strong suppressor of colony formation by a multipotential hematopoietic progenitor cell line. [provided by RefSeq, Jul 2008] (NCBI Entrez Gene Database, 6369)

Increased expression (250):
XPO7, SRC, LXN, CAPG, COG7, CXCL13, TPM2, TFF1, SPRED2, NEFH, RGS5, CXCL12, RCAN1, SPARC, CXCL9, TNS3, EIF5A, ADD3, LGALS3BP, FHL1, ID1, BASP1, FIS1, PRKCA, BEX1,
CD200, FLT3, TCEAL2, SLC2A5, A2M, NEBL, ID3, MMP12, SELL, DNASE1L3, WFDC1, PSCA, MSMB, ACAT2, TARP, WDR7, ANXA6, DEPP1, ROBO1, SLC39A14, TMEM255A, ATP2A2, PDE8B, GPX1, LGALS13,
HMGCS2, SLC17A3, MMP9, LOXL2, ALDH1A1, LYZ, SELE, BEX4, ENPP2, CCL19, CDH1, FXYD6, LDB2, GZMK, MAGED2, BMP4, TRMT2B, CLCN3, SLC14A1, VCAM1, SLC47A1, HTRA1, PALLD, KRT13, PLEKHA5,
KCNJ16, USP11, HSPB1, PLAUR, SMC1A, ABCG2, TARBP1, CD27, OLFM1, CHGB, KRT18, ANXA10, SLC4A4, GPD1L, ACP3, FCGBP, PRKD3, SEL1L3, SPINT2, PRMT1, FABP7, CRELD2, CDH2, NGRN, CDK14,
IGSF1, DPYS, TSPAN7, PHLDA1, TNS1, VWF, VCL, RGS1, GARRE1, ASCL1, DENND5A, MAT2A, EIF4B, MARCKS, CST7, NR2F2, WFS1, NME4, COPS7A, ADAM28, PIP5K1B, ACP5, EIF2S3, SLC2A10, XPNPEP1,
IFRD2, TIMP3, MYL6B, COTL1, DENND2B, CSGALNACT1, SPART, C1orf54, UGT2B28, SERPINB9, TIE1, SPTBN1, GSAP, FMO1, ARMCX1, CTSB, ADCY3, TOX, DHTKD1, RAB29, KIFAP3, SERPINB6, DIAPH2, TGM2, GALNT14,
IL2RG, SLC15A2, JCHAIN, PRKACB, GBP1, CD177, ERLIN2, MSRB2, CEP68, SH3GL2, PLVAP, BCL11A, EXTL2, OLFML2A, NPY, PLAGL1, PLPP3, NR1H3, BDNF, IDO1, SPOCK2, ADAMDEC1, CD96, ADAM12, LOC730101,
TBC1D2B, GZMB, PLPBP, AKT3, GPRASP1, CHIT1, PITPNC1, BDH2, ADAM19, INTS9, TBC1D4, GSTP1, FERMT1, VOPP1, BHMT, CDH3, PER3, LGALS1, OLFM4, ZMYM3, RAB3B, PIP4K2B, SNAP25, TADA2A, RALB,
PEBP1, PARM1, DET1, IMPDH2, FOS, CTSZ, CLU, SLC16A1, SV2A, KLHL3, FGFR3, GNAS, ALDH1A2, CD8A, CREB3L1, CAPNS1, CX3CL1, IL7R, TRIM16, TFDP1, RAMP3, ELK3, TBC1D16, SYT11, PLA2G2D,
LGALS4, LRP4, TUBB2A, AQP1, BBOX1, PACSIN2, TSPAN8, TBC1D9, EHD3, EAF2, MAL, PRPS1, MTHFD1, LRRC17, SLA, KYNU, HERPUD1, TBC1D1, TBX2, FAXDC2, CNN1, HACL2, A1CF, HEY1, CPS1

Decreased expression (248):
APOD SSBP2 NFATC3 VTCN1 HS2ST1 TPSAB1 SCGB1D2 RNASE1 NVL DSP FGFR1 PLAAT3 PERP SCGB2A2 CST6 CHAC1 LSM5 MBOAT7 AGAP1 POSTN GPR37 ADO CD14 CLEC2B SFN
PELI1 CXADR DEFB1 SLC38A1 KRT19 TPPP3 PLPP2 DEGS1 COMP NBPF10 CD163 WSB1 TMPRSS4 DSTN FADS3 LCN2 CPB1 HBB AKR1C2 H2BC12 RAMP1 IER5 TACSTD2 OSR2 EGR1
ELOVL5 MYO6 CHI3L1 DSG1 PAEP YBX3 EGR2 ASNS HPSE IL1R1 IPO13 EGR3 CYP1B1 ENC1 RAB40B MYB CTSV CD9 HOXC6 SGMS1 KRT10 LY6E EPCAM ISG15 PAPSS1
CLDN3 AKR1C1 CXCL8 TPD52L1 S100A8 MX1 RAB25 S100A9 HAL G0S2 KLK6 ZFP36L1 ELF3 GEM METRN FCGR2B VSIG4 LRIG1 CLC ARHGAP29 ENAH KLK5 TOB1 EPB41L4B PPL
HOXB6 LIF NMU HOMER3 UGT2B17 F13A1 ATP5MG SCRG1 PAWR SYBU SLC11A1 ST6GALNAC5 H1-2 DCLK1 PKP2 CCND2 CCL2 GGCT ADAM9 LAMP5 TLR4 ALOX5 SH3GLB2 SLC34A2 HDC
BAG2 LORICRIN PLBD1 S100A12 MYRF AMIGO2 CSRP3 MARCO ANKRD10 GPR88 DSC1 CDSN ELOC GRK2 ESRP2 NOTCH2 IFI6 NPM3 SELENOF H2BC9 PTP4A3 TMEM45A CRLF1 TJP3 COL15A1
ATP6V0D1 MUC4 RAPGEF5 VCPKMT MOB4 NUDT9 DAAM1 CITED2 MAGEB2 CDS1 CA12 C3AR1 AKR1C3 BSG IGFBP1 SCGB2A1 KRT1 SPTSSA HSPA6 GULP1 CARMIL1 SPON2 TRPM4 CHKA KRT2
F2RL1 TUFT1 LRFN4 PKP1 DUSP1 MRPS30 PLEKHB1 SDC2 CNPY3 ARPP19 ALDH3A2 PCSK6 PDGFRA LGR4 PPIC PLPPR1 DCN KCNS3 KLK8 TMEM70 CALML5 PRDX2 COL3A1 PHYH EPN1
MUC16 KRAS VAPA CNIH4 IMPA2 CYP11B2 LYVE1 FCGR2A ADIPOQ LYN FPR1 RRS1 METTL5 HDAC9 GASK1B TYMS FBXO2 RAB9A KRT23 STAT3 H2BC5 TSC22D4 ACSL1 NDUFB6 PRKCB
PTGER3 H2AC25 SLC39A8 GAS2L1 EPHX1 KIF5B OASL TMEM259 GOLT1B NADK EMP1 PSMD4 PRSS8 NRGN NINJ2 GAB2 PTMS RBM4 PCNA PTGES TXNIP PLIN2 NCKAP1

Link: https://ncbi.nlm.nih.gov/gene/6369
